CRCGN014_HEPG2_24H:B14
Homo sapiens, Harmonizome dataset Carcinogenome Chemical Perturbation Carcinogenicity Signatures

phenformin 39.8 um perturbation at 24 h in HEPG2 (Carcinogenome)

Set type: small molecule perturbation
Association: gene-small molecule perturbation associations by differential expression of gene following small molecule perturbation
Measurement: gene expression by L1000 assay

Increased expression (81):
CNPY3, KIFBP, TIMP2, INPP1, PNKP, TRIB3, ADGRE5, MVP, VAT1, CDPF1, STX1A, ACOT9, MSRA, RAB21, POLD4, NPDC1, ZFP36, CARMIL1, ARHGEF2, RFNG, DNM1, IKZF1, EIF4EBP1, CDC45, DNAJB2,
SQOR, MED15, GSTZ1, CLPX, SQSTM1, CDC42BPB, CD55, IER3, MAP7, DUSP6, TRIB1, CCP110, EVL, SHC1, SLC35F2, IL4R, AARS1, BLVRA, GLRX, FOSL1, GTF2E2, FHOD1, CYCS, RRS1, EGR1,
SFTPB, MTHFD2, SOCS2, RAP1GAP, IGF2BP2, MBNL2, GARS1, STAP2, TXNRD1, ACTN4, GTPBP2, LGALS8, PPRC1, ZBTB35, GRB10, JAM3, PIP4K2B, YIPF3, SFXN3, AGTPBP1, POLR3E, SARS1, ST18, COLGALT2, PLS1,
PLA1A, MGAT4A, MICU1, ITGB5, CFLAR, NANOS3

Decreased expression (79):
- ISOC1 (isochorismatase domain containing 1)
- PLEKHJ1 (pleckstrin homology domain containing J1)
- NFKBIA (NFKB inhibitor alpha)
- TCTN1 (tectonic family member 1)
- ITGAE (integrin subunit alpha E)
- CCNB1 (cyclin B1)
- MELK (maternal embryonic leucine zipper kinase)
- PSRC1 (proline and serine rich coiled-coil 1)
- UBE2C (ubiquitin conjugating enzyme E2 C)
- NT5DC2 (5'-nucleotidase domain containing 2)
- CDKN1B (cyclin dependent kinase inhibitor 1B)
- HMGCR (3-hydroxy-3-methylglutaryl-CoA reductase)
- POLE2 (DNA polymerase epsilon 2, accessory subunit)
- LDHD (lactate dehydrogenase D)
- ST6GALNAC2 (ST6 N-acetylgalactosaminide alpha-2,6-sialyltransferase 2)
- AURKB (aurora kinase B)
- MYBL2 (MYB proto-oncogene like 2)
- CDK1 (cyclin dependent kinase 1)
- ZW10 (zw10 kinetochore protein)
- BUB1B (BUB1 mitotic checkpoint serine/threonine kinase B)
- TLR4 (toll like receptor 4)
- RFC2 (replication factor C subunit 2)
- CCNA2 (cyclin A2)
- TWF2 (twinfilin actin binding protein 2)
- TOP2A (DNA topoisomerase II alpha)
- PLK1 (polo like kinase 1)
- ICAM3 (intercellular adhesion molecule 3)
- BIRC5 (baculoviral IAP repeat containing 5)
- YKT6 (YKT6 vesicular SNARE protein)
- WASHC4 (WASH complex subunit 4)
- FBXL12 (F-box and leucine rich repeat protein 12)
- POLR1A (RNA polymerase I subunit A)
- SUV39H1 (SUV39H1 histone lysine methyltransferase)
- CDC20 (cell division cycle 20)
- MAPK13 (mitogen-activated protein kinase 13)
- HMGCS1 (3-hydroxy-3-methylglutaryl-CoA synthase 1)
- HAT1 (histone acetyltransferase 1)
- BNIP3L (BCL2 interacting protein 3 like)
- TMEM97 (transmembrane protein 97)
- DHX29 (DExH-box helicase 29)
- KIF11 (kinesin family member 11)
- PGAM4 (phosphoglycerate mutase family member 4)
- KIFC1 (kinesin family member C1)
- LBR (lamin B receptor)
- ERCC6L (ERCC excision repair 6 like DNA helicase)
- DBF4 (DBF4-CDC7 kinase regulatory subunit)
- ZNHIT1 (zinc finger HIT-type containing 1)
- TMCO1 (transmembrane and coiled-coil domains 1)
- CYB5R1 (cytochrome b5 reductase 1)
- DCK (deoxycytidine kinase)
- SS18L2 (SS18 like 2)
- NUP85 (nucleoporin 85)
- KIF4A (kinesin family member 4A)
- TEDC2 (tubulin epsilon and delta complex 2)
- KIF14 (kinesin family member 14)
- TBC1D10C (TBC1 domain family member 10C)
- LAP3 (leucine aminopeptidase 3)
- KIF15 (kinesin family member 15)
- PARPBP (PARP1 binding protein)
- ABCB6 (ATP binding cassette subfamily B member 6 (LAN blood group))
- LMNB1 (lamin B1)
- GINS2 (GINS complex subunit 2)
- PGRMC1 (progesterone receptor membrane component 1)
- DEF8 (differentially expressed in FDCP 8 homolog)
- SLC7A5 (solute carrier family 7 member 5)
- YME1L1 (YME1 like 1 ATPase)
- CHEK2 (checkpoint kinase 2)
- EMD (emerin)
- CKAP2 (cytoskeleton associated protein 2)
- MLEC (malectin)
- MCM10 (minichromosome maintenance 10 replication initiation factor)
- SLC37A4 (solute carrier family 37 member 4)
- FIRRM (FIGNL1 interacting regulator of recombination and mitosis)
- C5 (complement C5)
- ARF5 (ARF GTPase 5)
- ADORA2A (adenosine A2a receptor)
- SDHAF1 (succinate dehydrogenase complex assembly factor 1)
- UPF2 (UPF2 regulator of nonsense mediated mRNA decay)
- RPN1 (ribophorin I)
